LJP005 HS578T 24H-trametinib-0.37
Homo sapiens, Enrichr library LINCS L1000 Chem Pert

Set type: genes differentially expressed after treatment with a drug or compound
Resource: https://clue.io/

Up-regulated or higher (113):
- AAMDC (adipogenesis associated Mth938 domain containing)
- ABAT (4-aminobutyrate aminotransferase)
- ACAA1 (acetyl-CoA acyltransferase 1)
- ACTC1 (actin alpha cardiac muscle 1)
- AOPEP (aminopeptidase O (putative))
- ARG2 (arginase 2)
- ARID5B (AT-rich interaction domain 5B)
- ATP1B1 (ATPase Na+/K+ transporting subunit beta 1)
- ATP2B4 (ATPase plasma membrane Ca2+ transporting 4)
- ATP9A (ATPase phospholipid transporting 9A)
- BAMBI (BMP and activin membrane bound inhibitor)
- BPHL (biphenyl hydrolase like)
- CD58 (CD58 molecule)
- CDKN1A (cyclin dependent kinase inhibitor 1A)
- CEACAM5 (CEA cell adhesion molecule 5)
- CEACAM6 (CEA cell adhesion molecule 6)
- CFB (complement factor B)
- CLU (clusterin)
- CMAHP (cytidine monophospho-N-acetylneuraminic acid hydroxylase, pseudogene)
- CNN1 (calponin 1)
- COL11A1 (collagen type XI alpha 1 chain)
- COX7A1 (cytochrome c oxidase subunit 7A1)
- CRYAB (crystallin alpha B)
- CYFIP2 (cytoplasmic FMR1 interacting protein 2)
- DBI (diazepam binding inhibitor, acyl-CoA binding protein)
- DDR1 (discoidin domain receptor tyrosine kinase 1)
- DDX17 (DEAD-box helicase 17)
- DHCR7 (7-dehydrocholesterol reductase)
- DUSP1 (dual specificity phosphatase 1)
- EFNA1 (ephrin A1)
- EHD3 (EH domain containing 3)
- EMX2 (empty spiracles homeobox 2)
- EPAS1 (endothelial PAS domain protein 1)
- EPHX1 (epoxide hydrolase 1)
- FABP3 (fatty acid binding protein 3)
- FERMT2 (FERM domain containing kindlin 2)
- FLRT3 (fibronectin leucine rich transmembrane protein 3)
- FOLR1 (folate receptor alpha)
- FOXO4 (forkhead box O4)
- FRY (FRY microtubule binding protein)
- FTH1 (ferritin heavy chain 1)
- GAB2 (GRB2 associated binding protein 2)
- GADD45B (growth arrest and DNA damage inducible beta)
- GLS (glutaminase)
- GSTM3 (glutathione S-transferase mu 3)
- H1-0 (H1.0 linker histone)
- HLA-DQA1 (major histocompatibility complex, class II, DQ alpha 1)
- HMOX1 (heme oxygenase 1)
- HSPG2 (heparan sulfate proteoglycan 2)
- ID2 (inhibitor of DNA binding 2)
- IGFBP5 (insulin like growth factor binding protein 5)
- IL32 (interleukin 32)
- ITGAV (integrin subunit alpha V)
- JUP (junction plakoglobin)
- KDM5B (lysine demethylase 5B)
- KIF5C (kinesin family member 5C)
- LAMB2 (laminin subunit beta 2)
- LCN2 (lipocalin 2)
- LTBP3 (latent transforming growth factor beta binding protein 3)
- MAF (MAF bZIP transcription factor)
- MAGEA3 (MAGE family member A3)
- MAGEA6 (MAGE family member A6)
- MAGED2 (MAGE family member D2)
- MAL (mal, T cell differentiation protein (MAL blood group))
- MBNL2 (muscleblind like splicing regulator 2)
- MTSS1 (MTSS I-BAR domain containing 1)
- NCAM1 (neural cell adhesion molecule 1)
- NDRG1 (N-myc downstream regulated 1)
- NEFH (neurofilament heavy chain)
- NEFL (neurofilament light chain)
- NEFM (neurofilament medium chain)
- NUPR1 (nuclear protein 1, transcriptional regulator)
- NXN (nucleoredoxin)
- OSR2 (odd-skipped related transciption factor 2)
- PALLD (palladin, cytoskeletal associated protein)
- PCP4 (Purkinje cell protein 4)
- PDGFC (platelet derived growth factor C)
- PDIA5 (protein disulfide isomerase family A member 5)
- PI3 (peptidase inhibitor 3)
- PKIG (cAMP-dependent protein kinase inhibitor gamma)
- PPP1R3C (protein phosphatase 1 regulatory subunit 3C)
- PYGL (glycogen phosphorylase L)
- QKI (QKI, KH domain containing RNA binding)
- RAB11FIP2 (RAB11 family interacting protein 2)
- REEP1 (receptor accessory protein 1)
- RHOB (ras homolog family member B)
- S100A7 (S100 calcium binding protein A7)
- S100A8 (S100 calcium binding protein A8)
- S100A9 (S100 calcium binding protein A9)
- SCD (stearoyl-CoA desaturase)
- SERPINB1 (serpin family B member 1)
- SLC16A7 (solute carrier family 16 member 7)
- SLC1A4 (solute carrier family 1 member 4)
- SLC25A4 (solute carrier family 25 member 4)
- SLC2A3 (solute carrier family 2 member 3)
- SOX4 (SRY-box transcription factor 4)
- SPON2 (spondin 2)
- STAT3 (signal transducer and activator of transcription 3)
- STK26 (serine/threonine kinase 26)
- STK38L (serine/threonine kinase 38 like)
- STOM (stomatin)
- TCEAL2 (transcription elongation factor A like 2)
- TKT (transketolase)
- TMEM45A (transmembrane protein 45A)
- TMPRSS2 (transmembrane serine protease 2)
- TOX3 (TOX high mobility group box family member 3)
- TPD52L1 (TPD52 like 1)
- TPP1 (tripeptidyl peptidase 1)
- TSC22D3 (TSC22 domain family member 3)
- WASHC4 (WASH complex subunit 4)
- WFDC1 (WAP four-disulfide core domain 1)
- YPEL5 (yippee like 5)
- ZIC1 (Zic family zinc finger 1)

Down-regulated or lower (160):
GPX2, CCND1, MYC, LIF, CCNF, MTHFD1, ALDH1A3, SUV39H1, AREG, NET1, EFEMP1, UBE2C, RAD51, CHEK2, RAD51AP1, CXCL14, CSE1L, RFC2, MAD2L1, MCM3, NEMP1, F2RL1, FEN1, TCN1, MCM4,
DBF4, G0S2, DSCC1, FOXM1, ADD3, STMN1, CDC6, DONSON, HJURP, MTERF3, PRIM1, RAD54B, ZWINT, TOP2A, TRIP13, ORC6, KNTC1, IGF1, ACACB, PLAT, EREG, TK1, GINS1, STX1A, PNP,
NDC80, ERAP2, KLF4, BLM, EZH2, PHLDA1, MCM10, DUSP6, SPRY2, AURKB, RFC4, POSTN, MELK, ASPM, MYBL1, TUBB4B, ASF1B, TUBB3, ELOVL6, DKK1, NASP, HELLS, H2AX, IL1R2, FABP5,
UNG, POLA1, RANBP1, MCM2, GTSE1, GABRP, DNAJC9, ATAD2, AKAP7, IFI16, USP1, MYOF, CASP1, PLAU, CENPU, PCLAF, IGFBP7, RRM1, F3, NCAPG2, NETO2, MSH2, PCSK1, LPAR1, TYMS,
TMPO, TFPI2, CDC45, GEM, CDK1, SERPINE2, YKT6, HBEGF, FANCI, PHLDA2, SPC25, PLK1, IGF2BP3, RFC3, LIG1, DTL, HMGB2, POLE2, ST3GAL5, PCNA, HNRNPAB, PRKDC, DHFR, BRCA1, MCM7,
RBBP8, NOLC1, RFC5, KIF15, MCM5, NRP1, EGR2, EGR3, UBR7, CEP55, HMGA2, CKS1B, KPNA2, TLR4, SLBP, FABP7, RNASEH2A, GINS2, TIMELESS, DCK, FOSL1, MCM6, RRM2, ETV1, CCNA2,
CDCA4, PTHLH, MLPH, IGFBP4, NT5E, SMC4, HMGA1, DUT, FANCG, KIF18B
